Set: CMAHP KO mouse GSE59964 sample 2447
Species: Mus musculus
Database: Enrichr library Gene Perturbations from GEO
Study: GSE59964
Set type: genes differentially expressed after knockdown, knockout, mutation or overexpression of the named gene
Resource: http://www.ncbi.nlm.nih.gov/geo/

Up-regulated or higher (335):
1110038F14Rik, Aamdc, Aamp, Abtb1, Acbd4, Ackr5, Adamtsl4, Adcy4, Agbl5, Agtrap, Ahsa1, AI837181, Akap8l, Aldoa, Alkbh5, Amigo2, Anapc2, Angpt2, Ankrd27, Antxr1, Ap3d1, Aplf, Apoe, Arhgap18, Arhgap24,
Arhgap29, Armcx2, Arrdc2, Arsa, Atf6b, AU021092, Axin2, B9d2, BC037034, Bcas3, Bicd2, Bmx, Bst2, Bud13, C1qa, C2, Ca2, Calm3, Camk2b, Castor2, Ccdc107, Ccdc3, Ccdc68, Ccl4, Cd274,
Cd59a, Cd93, Cdc27, Cdk13, Cdkal1, Cdkn1a, Cers2, Clasrp, Cldn15, Clec2d, Cmpk2, Cmtm6, Cngb1, Cnn3, Col4a2, Cpsf6, Crebl2, Cryab, Cryba4, Csnk2a2, Cstf2, Ctsd, Cxcl1, Cyp2d22, Dctn6,
Ddah1, Ddx3y, Dedd2, Dnajb1, Dnajc24, Dnajc7, Dpm2, Ece1, Eda2r, Edn1, Efna1, Ehd4, Eif4b, Eng, Entpd4, Epb41l2, Ephb4, Esm1, Erf, Ezr, Fam131b, Fam168b, Fam193b, Fam228b, Fbxo30,
Fhip1b, Fhod1, Fkbp14, Fmc1, Fmo1, Fnbp1l, Foxs1, Fxyd6, Fzd4, Fzd6, G0s2, Gab3, Gabarapl1, Gbp10, Gbp2, Gbp3, Gbp7, Gcc2, Ggta1, Gimap1, Git2, Gm4956, Gmpr2, Gngt2, Golga2,
Grk5, Gsta3, Gtf3c1, H2-Q1, H2-Q8, Habp4, Helz, Hhex, Hjurp, Hmg20a, Hmgn5, Hnrnpm, Hoxb2, Hoxb5, Hps6, Hs3st1, Hspa1a, Hspa8, Hspb1, Hspbap1, Hyi, Icam1, Icam2, Idnk, Ifnar2,
Il6st, Inpp5k, Irf7, Irgm2, Isg15, Itga1, Itpr2, Jmjd6, Kalrn, Khnyn, Klhdc3, Klhl24, Lbh, Lbr, Ldaf1, Ldlrap1, Lhfpl2, Lins1, Lmo2, Lrrc8a, Lrrfip1, Lsm10, Lysmd1, Bap1, Man2a1,
Map7d1, Mapk9, Mdh2, Mea1, Meis1, Meis2, Miip, Mkrn2, Mlxipl, Mnmip1, Mrps21, Myh9, Myom1, Nacad, Naglu, Nat8f1, Nck2, Ndrg2, Ndufa1, Ndufb3, Nfil3, Nop9, Nprl2, Nsfl1c, Nupr1,
Nxn, Oard1, Or11l3, Or5aq1, P4ha1, Paqr7, Pcbp2, Pcdh17, Pdgfa, Pdpn, Pecam1, Pheta1, Pls3, Podxl, Poglut2, Pon2, Ppcdc, Ppil2, Ppm1f, Ppm1k, Ppp1r3c, Ppp2r2c, Prex2, Prf1, Primpol,
Prpf38b, Prr3, Psen2, Psmb9, Psmd8, Pygo2, Qdpr, Rab13, Ramp2, Ran, Rasa2, Rasl11a, Rbm43, Rbp1, Rcan2, Rcsd1, Rela, Rhbdl1, Rhbdl2, Rhoj, Ric8b, Rnf144a, Rnf166, Robo4, Romo1,
Rorc, Rpap1, Rps10, Rps21, Rps25, Rsad2, Rtp4, S100a13, S100a6, S1pr2, Sack1g, Scarf1, Sec63, Selenbp2, Septin2, Serinc3, Sgf29, Skap2, Slc12a3, Slc16a9, Slc25a25, Slc35b1, Slc38a4, Slc4a1, Smad3,
Smim26, Snx11, Snx18, Snx8, Spidr, Spns1, Sppl2c, Sppl3, Srr, Ssbp1, Stat1, Stk4, Stx12, Sugp2, Susd6, Tap2, Tcf20, Tcn2, Tek, Tfe3, Tgfbr2, Tgfbr3, Tgm2, Thsd1, Tinagl1,
Tkt, Tlnrd1, Tmbim1, Tmem109, Tmem11, Tmem50a, Tmem63a, Tmem81, Tnfrsf12a, Tomm7, Tor3a, Tpt1, Trappc9, Trim8, Trpc6, Tspan7, Tssk2, Txndc15, Tyw2, Uaca, Unc45b, Upk3b, Vat1, Vstm4, Vwf,
Wdr45, Ywhag, Zbtb22, Zeb2, Zfp566, Zfp609, Zfp639, Zfp748, Zfp869, Zswim5

Down-regulated or lower (265):
Mmp2, Gm5820, Smap1, Ankrd49, Slc39a11, Neu2, B9d1, Mst1, Ebp, Tbc1d25, Rab32, Ccnd2, Lpin2, Spmap2, Zcchc9, Arhgap27, Strn3, Faim, Pbld2, Gsta4, Slc25a17, Polr3h, Porcn, Relt, Kmt2b,
Dgat2, Plekha6, Cela3b, Cd8b1, Ddx5, Ddx41, Arf6, Sla, Col6a2, Sgk1, Tpm1, AI467606, Slc25a3, Tmem176b, Lgals3, Lrrk2, Fam76a, Cfd, Prps1, Stxbp5l, Tubb6, Acyp2, Cd52, Ubr1, Or11h23,
Pex14, Enpp2, Mfap4, Klf13, H2-DMa, Ccn2, Egr1, Gldc, Depp1, Wdr13, Prrt1, Mzb1, Hps3, Aplp2, Pim3, Pdk4, Napepld, Gdf10, Erdr1x, Etfa, Klf10, Rnf145, Rasl11b, Cela1, Maged1,
Cxcl14, Hspa2, Bhlhe40, Olfml3, Acsl1, Nfkbib, Ddit4, H2-Eb1, Suclg2, Gyg1, Tmem131l, Clec11a, Fam117a, Chchd10, Csrnp1, Bex3, Rab7b, Mt1, Slc7a5, Acox2, Acvr1, Lpin1, Sdc4, Atp6v1c2, Cln6,
Fkbp11, Slc25a33, Eeig1, Dbp, Adra2a, AI987944, Nt5e, Wipf1, Smim41, Lcn2, Tiam1, Cipc, Zmiz1, Cirbp, Ywhaz, H2-DMb1, Klf3, Trappc6a, Celf2, Ipo5, Fbxo36, Dazap2, Ciart, Vdac2, Junb,
Serpinf1, Ccdc86, Dcxr, Fbxl14, Sord, Mrpl52, Wasf2, Pgam5, Coq10b, Snrpn, Por, Bpnt2, Hs2st1, Slc25a1, Osgin1, Or13a24, Myl4, Rsad1, Zfpm2, Ociad2, Mt2, Prr18, Elf3, Fam107a, Notch1,
Tmem86a, Tcim, Rapgef5, B4galt1, Angptl2, Pgcka1, Hars1, Slx4ip, Rfc5, Lrg1, Bltp3a, Tlcd4, Pxylp1, Ms4a6d, Nr1d1, Tcaim, Pdlim3, Map3k6, Pex11a, Nr1d2, Cdhr2, Medag, Ldb2, Cat, Dcn,
Insig1, Zfp36, Slc25a10, Prorsd1, Lum, Nln, Lcp1, Tlr13, Rgs7bp, Zc3h13, Limk1, Apex1, Drc2, Bcam, Ptprd, Sqstm1, Tob2, Tmem107, Irf2, Rpl10, Cpxm1, Tmc4, Rps3, Lrrc46, Cmas,
Ccl11, Alas1, Ugt1a10, Ide, Agpat2, Cggbp1, Atp10d, Mknk2, Errfi1, Robo1, Atosa, Akr1c19, Map2k3, Zfp251, Arl8a, Txnrd3, Lep, Rbm3, Nrep, Bace1, Lgals1, Net1, Pop7, Irs2, Napsa,
Tsc22d1, Adamts1, Cyp2e1, Kcnab2, Fkbp5, Nup160, Hdac11, Dync2i2, Egr2, Hsd17b10, Epb41l3, BC005537, Setd4, Cldn9, Slc25a5, Per1, Trcg1, Ppp1r14a, Nfatc3, Sesn2, H3f3b, Lrig1, Pi4kb, Hk2, Scara5,
Slc35g1, Dstn, Thy1, Xlr4a, Fbl, H2ac12, Tcf12, Pparg, Mapk12, Nfkbia, Vamp7, Zdhhc4, Tnxb, Lsp1, Usp2
